GSE226316_11_v_2_tead2_mouse
Mus musculus (genes given as human orthologs), Harmonizome dataset RummaGEO Gene Perturbation Signatures

2i d3 rnaseq strain c57bl/6 culture method wildtype e14 cells vs 2i ko tead2 rnaseq strain c57bl/6 culture method knockout e14 cells (RummaGEO, )

Study: GSE226316
Link: https://rummageo.com/term-search?q=GSE226316
Set type: gene perturbation
Association: gene-gene perturbation associations by differential expression of genes across RNA-seq samples from NCBI GEO
Measurement: gene expression by RNA-seq

Increased expression (1299):
A4GALT, AAAS, AARD, AARS1, AATF, ABCE1, ABI1, ACAT1, ACD, ACO2, ACOT12, ACOT9, ACP3, ACY3, ADAM11, ADAM9, ADAMTSL4, ADAT1, ADGRG1, ADM2, ADRA1D, ADSL, AFMID, AGA, AGO2,
AGPAT5, AGRP, AIG1, AK7, AKAP7, AKIP1, ALAS1, ALG10, ALG12, ALOX5AP, AMFR, AMHR2, ANAPC10, ANAPC11, ANK2, ANKRD35, ANKRD44, ANKRD54, ANO7, ANO8, ANXA2, ANXA4, AP1G1, AP1M1, AP2M1,
AP3M1, AP3M2, APELA, APLP2, APOBEC1, APOBR, APOC1, APRT, ARC, ARF3, ARFGEF1, ARFGEF3, ARG2, ARGLU1, ARHGAP1, ARHGAP18, ARHGAP42, ARHGDIB, ARHGDIG, ARL2BP, ARL4D, ARNT2, ARRDC2, ARSB, ASAH1,
ASAP1, ASB13, ASB8, ASH2L, ASIC1, ATF4, ATF5, ATF6, ATF7, ATG101, ATG4C, ATP1A4, ATP1B2, ATP2A3, ATP2B2, ATP5IF1, ATP6V0E2, ATP6V1A, ATP6V1B2, ATP8B1, ATXN10, AVEN, B2M, B3GNT5, B4GALT4,
BABAM1, BAG1, BASP1, BATF, BATF2, BBS2, BCAM, BCS1L, BEGAIN, BGN, BHMT2, BIN1, BIN2, BLACAT1, BMI1, BOC, BOLA3, BRD7, BRF2, BST1, BTBD19, BTG2, BTN2A2, C14orf39, C16orf46,
C17orf58, C19orf44, C19orf53, C19orf84, C1orf115, C20orf204, C2orf80, C6orf89, C7orf25, C8orf33, C8orf34, C8orf76, C8orf82, CA11, CA5A, CABP7, CACNA1A, CALCOCO1, CALD1, CALR, CALU, CAMK1, CAPN10, CAPN2, CAPSL,
CAPZB, CASP7, CASP8, CATSPERZ, CAVIN3, CBFB, CBX4, CBX5, CBY1, CC2D1A, CCDC124, CCDC134, CCDC15, CCDC182, CCDC34, CCDC73, CCDC88B, CCKBR, CCL25, CCM2, CCNT1, CCPG1, CCS, CD1D, CD37,
CD3E, CD55, CD79B, CD96, CDC16, CDH2, CDH20, CDH5, CDK10, CDPF1, CDT1, CEMIP, CENPM, CENPT, CENPU, CEP55, CERKL, CERS5, CFAP69, CFAP92, CFDP1, CGAS, CHCHD5, CHD5, CHD9,
CHEK1, CHI3L1, CHMP1A, CHMP2A, CHN1, CHTF18, CIAO2B, CIAPIN1, CIBAR1, CISD3, CITED2, CKAP2, CKMT1B, CLDN18, CLDN19, CLDND1, CLMP, CLN8, CLPS, CLSTN3, CLU, CMC2, CMKLR1, CNDP2, CNGA3,
CNGA4, CNOT1, CNOT6L, CNOT7, CNPY4, CNTNAP3, COA6, COG2, COG4, COL15A1, COL1A1, COLGALT1, COLQ, COMMD3, COPE, COPZ1, COQ9, COX14, COX4I1, COXFA4L3, CPB2, CPE, CPNE2, CPNE8, CPSF1,
CPXM1, CRELD2, CRIPTO, CRTAP, CRYAB, CSAD, CSF3R, CSGALNACT1, CSGALNACT2, CSNK1E, CSNK2A2, CSRNP2, CSRP1, CTH, CTNND1, CTSC, CTSG, CUL2, CWH43, CX3CL1, CXCL14, CXCR3, CYB561, CYB561A3, CYB5R3,
CYC1, CYLD, CYP11A1, CYP19A1, CYP51A1, CYSLTR2, DAAM1, DAPK1, DAZAP2, DAZL, DBT, DCAF15, DCDC2C, DCTN6, DCUN1D2, DDA1, DDAH1, DDR2, DDX19B, DDX23, DDX49, DEF6, DEF8, DEFB129, DEGS1,
DENND10, DENND2B, DEPTOR, DERL1, DES, DESI1, DGAT1, DGKQ, DGLUCY, DHPS, DHRS3, DHX16, DHX38, DIAPH3, DIO3, DIP2B, DIS3L, DISP3, DKKL1, DLGAP1, DLK1, DMRT2, DNAAF1, DNAJA2, DNAJB1,
DNAJC17, DNAL1, DNAL4, DOCK10, DOCK2, DPPA2, DRC9, DUSP10, DUSP14, DUSP18, DYNC1LI1, DYNC1LI2, DYNC2I1, DYRK4, ECD, ECEL1, ECH1, ECI1, EDC4, EDNRB, EEIG1, EFR3A, EHD1, EI24, EIF3D,
EIF3L, EIF4EBP1, EIF4G2, ELAPOR1, ELAPOR2, ELL, ELL2, ELMOD2, ELOB, ELOVL1, ELOVL7, ENKD1, ENTPD3, ENTREP2, EOMES, EPB41L1, EPB41L2, EPB41L4B, EPDR1, EPS15L1, EPX, ERBB3, ERG28, ERI1, ERICH1,
ERLIN2, ETNK1, EVI5L, EXPH5, EZH2, FAF1, FAM111A, FAM120A, FAM161A, FAM20C, FAM234B, FAM25A, FAM32A, FAM3A, FANCI, FARSA, FARSB, FBLN5, FBP1, FBXL6, FBXO25, FBXO31, FBXO41, FBXW9, FCGRT,
FDFT1, FERMT3, FETUB, FGF11, FIG4, FKBP8, FKBP9, FLNB, FLVCR2, FMN1, FNDC3B, FNTA, FOLR1, FOXC2, FOXG1, FOXH1, FOXL2, FOXO6, FRG1, FRK, FRRS1, FSAF1, FTH1, FTO, FUBP1,
FYN, FZD4, FZD6, FZR1, GAB1, GABARAPL2, GADD45GIP1, GALNT2, GALNT6, GALNT7, GARS1, GAST, GATA6, GBGT1, GDF15, GDF3, GDPD3, GET3, GFRA1, GGA1, GINS2, GINS4, GIPC1, GKAP1, GLCE,
GLP1R, GMPPA, GNAL, GNAS, GNG10, GNPAT, GOLGA1, GOLGA7, GOT2, GPC4, GPD2, GPNMB, GPR137, GPR160, GPR4, GPRC5A, GPRC5C, GPT, GPT2, GPX1, GPX7, GPX8, GRAMD4, GRB10, GRB14,
GRHL1, GRINA, GRM5, GRTP1, GSDMD, GSR, GTF2E2, GTF3A, GTPBP1, GTSE1, GTSF1L, GUCA1A, H2AJ, H6PD, HAGH, HAND2, HAP1, HAUS1, HAUS4, HAX1, HCK, HDGFL3, HEATR3, HEG1, HEPACAM,
HERPUD1, HHEX, HHIP, HIVEP2, HMGB2, HMGXB4, HMX3, HNRNPH3, HOMER2, HOOK3, HORMAD1, HORMAD2, HOXA3, HOXC4, HOXD13, HOXD4, HOXD8, HOXD9, HPF1, HSBP1, HSD17B14, HSD3B7, HSDL1, HSF1, HSP90AA1,
HSPB6, HTR5A, HTRA1, HYCC1, ID1, IER2, IFI35, IFT27, IGFBP5, IGFBP7, IGLL1, IGSF21, IKBKB, IKZF1, IL13RA1, IL27RA, IL2RG, IL34, ING2, INHBB, INHBE, INKA2, INO80B, INTS10, IQSEC2,
IRAG1, IRAK4, IRF5, ITFG1, ITGA3, ITGA5, ITGAL, ITGAV, ITGB1, ITGB4, ITGB5, ITM2B, ITM2C, JAK1, JAM3, JDP2, JKAMP, JMJD8, JOSD1, KANSL2, KARS1, KAT6A, KATNB1, KCNA7, KCND3,
KCNJ12, KDELR1, KHNYN, KIAA0930, KLB, KRT20, KRT8, KXD1, LAMA4, LAMA5, LAMC1, LAMC2, LAMP1, LAPTM5, LARP4, LASP1, LAYN, LEMD1, LENG1, LGALS4, LGALS9, LGMN, LHFPL1, LIG4, LKAAEAR1,
LMAN1, LMO4, LNPK, LOC124904660, LOC728743, LONP2, LONRF1, LONRF3, LPCAT3, LPO, LRPAP1, LRRC14, LRRC4B, LRRC8C, LRRFIP1, LRRFIP2, LSG1, LSM10, LSM4, LZTS1, M1AP, MAB21L4, MACIR, MAEL, MAF1,
MAK16, MALL, MAN2B1, MAP2K7, MAP3K12, MAP4K1, MAPKAPK5, MAPT, MARCHF5, MAU2, MAVS, MB, MBNL1, MBNL2, MBTPS1, MCM3AP, MCM5, MCPH1, MCRS1, MDFIC, ME1, MED21, MED26, MEGF11, MEIS2,
MESD, MEST, MFAP5, MFGE8, MFSD8, MGLL, MGMT, MIA2, MIB2, MINDY1, MISP3, MLANA, MLXIPL, MME, MMP17, MMP2, MMP23B, MMP28, MOV10L1, MPC1, MPG, MPHOSPH6, MPHOSPH8, MPV17L2, MRAP,
MRPL13, MRPL32, MRPL40, MRPL46, MRPS10, MRPS15, MRPS31, MSLN, MSMO1, MSN, MTBP, MTFR1, MTHFD2, MTLN, MTM1, MTMR11, MTMR7, MTNR1B, MTRR, MTUS1, MTX2, MUC13, MVB12A, MVD, MVP,
MYADM, MYG1, MYH13, MYL4, MYO1A, MYO1F, MYO1G, MYOF, N4BP1, NAA11, NAB1, NACC1, NAE1, NAF1, NAGA, NARS1, NAXD, NCAPH2, NCCRP1, NCF2, NDUFA13, NDUFA6, NDUFAF6, NDUFB7, NDUFB8,
NECAB1, NECAP2, NECTIN1, NEDD4L, NEIL3, NEK1, NEK3, NEMP1, NEUROD1, NFE2, NHSL2, NID1, NIPAL3, NKX2-8, NMU, NNMT, NOCT, NODAL, NOL12, NOP14, NOX4, NPEPL1, NPL, NPNT, NPTXR,
NQO1, NQO2, NR2C2AP, NR3C1, NR3C2, NR4A1, NSD3, NSMCE2, NTAQ1, NUB1, NUDT12, NUP133, NUP50, NUP93, NUPR1, NUTF2, OC90, OCLN, OGFOD1, OMA1, ONECUT2, OPLAH, ORAI1, ORC2, OSBPL8,
OSBPL9, OSGIN1, OSTF1, OTUD6A, OTX1, P2RX3, P2RX5, PACSIN2, PAK3, PALLD, PALM3, PAPSS2, PARD3, PARM1, PARP10, PARP9, PAX9, PCBP2, PCED1B, PCID2, PCK2, PCM1, PCNX2, PCSK1, PDCD1,
PDCL3, PDE8A, PDF, PDIA5, PDPN, PEA15, PECAM1, PELI2, PERP, PFDN1, PFDN5, PGLS, PHETA2, PHF20L1, PHF21B, PHKB, PHLDA1, PHYH, PIAS2, PICK1, PIERCE1, PIEZO1, PIGK, PINLYP, PITX2,
PKHD1, PKN1, PLA2G15, PLA2G6, PLAUR, PLB1, PLCD3, PLD3, PLEKHA6, PLEKHB1, PLEKHB2, PLEKHF1, PLEKHG1, PLEKHM1, PLEKHM2, PLET1, PLIN2, PLIN3, PLP2, PLPBP, PLPP5, PLXNB2, PMEPA1, PMPCB, PMVK,
PNPLA3, POF1B, POGLUT2, POLB, POLDIP3, POLI, POLR2C, POLR2F, POLR3H, PON2, PON3, POP1, POU6F1, PPEF2, PPHLN1, PPIC, PPP1R14D, PPP1R16A, PPP1R3B, PPP1R9A, PPP2CB, PPP2R2C, PPP3CA, PRCP, PRDM6,
PREX1, PRKAA2, PRKACA, PRKAG1, PRMT7, PRMT9, PROS1, PRR13, PRR5, PRSS35, PSENEN, PSMA8, PSMD7, PSME3IP1, PTGES, PTK2, PTP4A2, PTPN2, PUF60, PUS7L, PXT1, PYCR3, QPCT, QPCTL, R3HDML,
RAB10, RAB11FIP1, RAB15, RAB28, RAB3GAP1, RAB8A, RABGGTA, RAC2, RACGAP1, RAD23A, RAD51, RANBP10, RANGAP1, RAP1A, RAPGEF3, RBFOX2, RBL2, RBM17, RBM20, RBMS1, RBP4, RBX1, RECQL4, RELA, REXO2,
RFTN1, RFWD3, RFXANK, RGS22, RGS8, RHBDF1, RHBG, RHCE, RLBP1, RLIG1, RLN3, RNASET2, RND1, RNF11, RNF112, RNF128, RNF13, RNF168, ROBO4, ROGDI, RPAP3, RPL10L, RPL13, RPL8, RPN2,
RPS19BP1, RPS27A, RPS6KA4, RRM2B, RRP7A, RSPRY1, RTKN, RTN4, RTN4RL1, RWDD4, SAMM50, SAP30, SARAF, SAXO1, SBF1, SCAF11, SCAMP1, SCAMP2, SCARF1, SCOC, SCRIB, SDC1, SDC2, SDF4, SDR39U1,
SDR9C7, SEMA3B, SEMA4A, SEMA6A, SENP1, SEPTIN3, SERPING1, SETBP1, SF3B3, SFRP1, SFXN3, SGF29, SGMS2, SGSM3, SH3BP1, SH3RF1, SH3TC1, SHARPIN, SHISA5, SHOC1, SHTN1, SIAH2, SIRAL2, SKAP2, SLAMF9,
SLC10A7, SLC11A2, SLC13A2, SLC1A1, SLC1A5, SLC20A2, SLC25A17, SLC25A35, SLC25A45, SLC28A1, SLC29A3, SLC30A10, SLC33A2, SLC35C1, SLC35D1, SLC35D2, SLC35G2, SLC37A2, SLC38A3, SLC38A4, SLC38A7, SLC39A4, SLC41A3, SLC43A3, SLC44A4,
SLC45A4, SLC48A1, SLC4A8, SLC4A9, SLC51A, SLC52A2, SLC5A1, SLC5A11, SLC66A3, SLC6A8, SLC7A1, SLC7A5, SLC7A6OS, SLC9D1, SLCO2A1, SMAGP, SMARCA2, SMARCA5, SMDT1, SMIM13, SMIM19, SMIM3, SMIM40, SMIM45, SMTNL1,
SMUG1, SMYD4, SNAP91, SNAPC2, SNTB1, SNU13, SNX1, SNX2, SNX20, SNX7, SOBP, SOX1, SP8, SPAG8, SPARC, SPATA22, SPG7, SPHK1, SPHK2, SPI1, SPIC, SPINT1, SPNS3, SPP1, SPRYD3,
SQLE, SRA1, SREBF2, SRGN, SRI, SRP14, SRP72, SRPRB, SSBP2, SSC4D, SSC5D, SSTR5, SSUH2, ST13, ST3GAL2, STEAP1, STEAP2, STEAP3, STING1, STK31, STX16, SUGP1, SUGP2, SUMF2, SUN2,
SUOX, SUPT20H, SYCE1, SYDE1, SYT4, TAC3, TACR2, TADA3, TAF1C, TAF2, TAGLN2, TAL1, TANK, TARBP2, TAT, TBC1D19, TBC1D31, TBC1D8, TBC1D8B, TBCB, TBX4, TCAIM, TCF25, TCTN3, TECR,
TEDC2, TERF2, TFCP2, TGM1, TGM2, THNSL1, TIE1, TIGAR, TIMP1, TIMP2, TK2, TLCD3A, TLCD3B, TLE5, TM2D1, TM2D2, TMBIM6, TMED4, TMEFF1, TMEM106A, TMEM117, TMEM120B, TMEM135, TMEM161A, TMEM170A,
TMEM192, TMEM212, TMEM229B, TMEM231, TMEM243, TMEM275, TMEM276, TMEM39A, TMEM43, TMEM45A, TMEM59, TMEM62, TMEM65, TMPRSS12, TMT1B, TMX1, TMX2, TNFAIP2, TNFRSF13B, TNFRSF1A, TNFSF13, TNRC6B, TOB1, TOB2, TOMM22,
TONSL, TOP1MT, TOX3, TPK1, TPM4, TRAF3IP2, TRAM1L1, TRAPPC11, TRAPPC5, TREX1, TRH, TRIM16, TRIM26, TRIM35, TRIM44, TRIM54, TRIM6, TRIML1, TRIML2, TRIR, TRMT1, TRNAU1AP, TROAP, TRPM6, TRPV1,
TRPV3, TSNAX, TSPAN31, TTC13, TTC17, TTC9, TTC9C, TTLL1, TTLL3, TTLL6, TUBA1B, TUBA8, TUBB2A, TUBGCP6, TUNAR, TUSC3, TWF1, TWIST1, TXN2, TXNDC12, TYMP, UBE2D1, UBE2J1, UBE2R2, UGGT1,
ULBP1, UPF3A, UPRT, UQCRB, UQCRC1, UQCRQ, USB1, USHBP1, USP46, USP50, UTP4, UXS1, VAC14, VARS2, VAX2, VDAC3, VPREB1, VPS28, VPS36, VPS37A, VPS4A, VPS9D1, VRK2, VRK3, VWA3B,
WAS, WASHC5, WDR64, WDR76, WDR83OS, WFS1, WHAMM, WLS, WNT3A, WWC2, WWTR1, XAB2, XPNPEP3, XPOT, XRCC6, YAF2, YBX3, YIF1A, YJU2B, YPEL2, ZBED4, ZBTB32, ZC3H18, ZC3H3, ZC3H7B,
ZCCHC10, ZCRB1, ZDHHC15, ZDHHC24, ZDHHC7, ZFHX3, ZFP57, ZMAT5, ZNF185, ZNF276, ZNF32, ZNF329, ZNF385A, ZNF397, ZNF623, ZNF7, ZNF707, ZNF740, ZNF800, ZP3, ZSCAN2, ZSWIM2, ZSWIM3, ZSWIM7

Decreased expression (1117):
KCNK2, NOVA1, EWSR1, CLSTN1, SMCHD1, TMEM200A, DPY19L1, GUCD1, PIGF, UBR7, AMOT, MTDH, ZDHHC14, MAPK1IP1L, MYSM1, BRWD1, SMS, PPP1R15B, DNAJC5, RGMA, MAD2L1, USP53, PPP6R3, LRRC15, SEC16A,
C1orf50, ADGRG5, SFMBT2, PLA2G1B, ALDOA, EIF6, FHL1, IFT140, UCK2, TMEM47, MYO9A, DROSHA, PCBP4, PRODH, CC2D1B, ST6GALNAC6, CRLF3, KHDRBS3, ARK2N, TSHZ1, NKAIN1, ROR1, SLC35E2B, ARMCX6, EID1,
PLCG1, PHLDB1, IL1RAPL2, GZF1, CEP192, WTAP, ABHD16B, TPD52, HUWE1, DIO2, ALMS1, CCNJL, KLHL11, MIMS1, STARD9, GABRB1, CHD3, PLK5, EIF2AK2, KLF12, KCTD17, SBNO1, MYH7B, ARHGAP45, SBSPON,
PTP4A1, AP3S2, AXIN2, POLR3D, FBXO4, RETSAT, TNFAIP8, ALDH1L1, NMT2, DSEL, CCDC136, CIT, PTPN11, KLHL13, ARID3A, PKN2, PYGO2, NFX1, GPC3, H3C1, ABHD18, DYRK1A, CDKN1B, TNFRSF19, PALM,
RAB22A, KANK1, CDKL5, SF3B1, COMMD8, IGF1R, LIN28A, PPME1, VWA5B2, DYRK1B, MTMR12, MYEF2, UTRN, MRPL35, NFXL1, RND2, PPP3R1, BIRC6, NINJ1, TEX15, NFKBIZ, SCARA5, KAT5, ANP32E, NCAM1,
NXPE4, BTBD3, ZNF652, RUNX1T1, SSH1, THRAP3, SECISBP2, TPI1, SPNS1, RSBN1L, NAP1L4, NAT10, ZBTB44, PHLDA2, FREM2, RABL3, CHD8, RNF144A, HK2, RYBP, TYRO3, TBC1D10A, CELF1, MAGEH1, GPR153,
PTDSS2, ARID5B, WASHC4, THSD4, XTBD1, ZEB2, WDR86, TMEM63A, PIP4K2C, ITPRID2, LRRC58, FNBP1, CLCN6, STRN4, PRR3, IPO8, MTOR, TBC1D14, BTBD9, CTNNB1, GLDC, SLC12A2, DACT1, SLC35F6, ALDH7A1,
SLC6A19, TRAF6, LAMA1, PRKD3, TGFBR1, FOXN2, PAOX, CORO1C, CARM1, PPP4R3A, FLCN, CRK, TFDP2, TTC7A, NELFB, RMND5A, TBC1D20, CAMK2B, PLXNB1, LEF1, NTMT1, PKM, FAT1, MSH5, TCF3,
LCA5L, TCF19, DCDC2, RASGRP2, SLC26A5, ISLR2, PI4KA, OR4E2, SYT14, PGK1, NOTCH4, ANKRD17, SMOC1, MAP7D3, ZNF653, UBE2G1, RNF227, ARMC10, YPEL1, SERBP1, SETD2, ZNF507, AXIN1, DHTKD1, WDFY2,
ZCCHC18, ABCA7, CALB2, SRSF7, TSEN34, SOAT1, AZIN2, RNF220, PARD6G, TFE3, MPP3, NXPE3, EML4, LGR4, CHST10, SLC39A10, PBRM1, FNIP2, TTC3, ARL6IP4, IMPA2, WAPL, RALGAPA2, ZKSCAN1, CTDSP2,
ZNF787, GAPDH, SKIL, KCNA2, IGSF23, TFPI, VAMP3, KDM4B, CLASP2, NHLRC2, ATP8B2, B4GALNT4, ZNF660, XPO7, PADI2, ASCC3, SYNE2, MDN1, DDB1, JAG1, CSNK1D, ANKRD27, CHAF1B, BPNT1, EPCAM,
ZNF48, KLHL21, SUV39H2, ERCC6L2, TDP1, TRIM71, JMJD7, QRICH1, PPP1R12B, SMCR8, MOBP, MSH6, FSD1, CLMN, LGALS12, NR5A2, INAVA, CENPA, PPP3CB, SDAD1, SEMA5A, ARL5A, CEP43, GNPDA1, PPP1R14A,
CYTIP, SINHCAF, SP5, CLIC6, CGRRF1, ZNF532, PRSS16, CSDE1, CAMKV, FAM169A, MRTFB, KIF15, SHC4, NIPSNAP1, RAC3, NVL, CPSF4L, STOML1, BNIP3, ARIH1, SNX29, NUDT5, SLC4A2, RCAN1, C6orf62,
LRCH2, GNAI3, GSTCD, SPPL3, TBC1D13, RAB24, SOX2, EPB41L5, MAST1, STAG3, ECE1, CDKN1C, UHRF2, TMEM150A, COMTD1, NAA20, CDS2, PTGDR2, GALK1, HHAT, ERC1, TNFRSF25, B4GALNT3, RIMKLB, GGA2,
FRA10AC1, COL18A1, SMG1, PCLAF, CCDC50, ETV5, CEBPZOS, ABHD14B, MAPK4, SCAF8, ZNF354C, COMMD4, HERC6, HBS1L, AKAP13, SON, TDRD5, EFCAB8, DDI1, SLC25A18, CASTOR1, HLCS, ARMCX4, FOXN3, RBM15B,
PLCXD1, PRKAR2B, SLIT2, RNF149, ASXL1, BNC2, PDZRN3, DAAM2, EIF4G3, INA, SLC6A6, PDS5B, CRAMP1, FNDC4, PKN3, SH3GL3, PTH1R, NRIP2, MAFG, MAPK1, ADH5, AKAP12, SLC23A2, CCDC40, NOTUM,
BSPRY, GOLPH3, SRBD1, LDLRAD3, SLC25A23, LRIG1, CDKAL1, MTA3, SRPK2, ST8SIA1, PIMREG, ANKRD61, HNRNPLL, TRMT9B, ANKRD13A, KMT2C, ZFTA, FRYL, GAMT, CCDC85C, NUP205, AHR, CBFA2T2, ANKRD50, B4GALT6,
KCNK5, WASHC2C, TTC28, MBTD1, GARNL3, CALM3, ZNF35, LMBRD2, HEATR5B, MEX3D, RBBP9, BACE1, SKP1, CHST1, RNF6, REXO1, ACAD9, NGLY1, SUPT5H, CCDC191, USP51, SVIL, RGL2, CATSPERG, RBP1,
ACP2, FBXO11, XPO6, CKAP5, BLTP3B, SLC35D4, TIMP4, TINCR, IGFBP4, DPY19L3, WDR12, COQ2, KLF4, NARF, SLC2A3, AVL9, POU2F1, PTK7, RFX2, HIRA, PCTP, SLC16A3, RNF20, PSIP1, SOS1,
CHMP3, SLC35H1, GTPBP10, TAOK1, UBAC2, RAB34, SNX30, MAP4K3, LDHB, USP19, TRAPPC6A, SAE1, CTSW, LIFR, SUV39H1, USP43, ZNF280C, CDC42EP2, GTF2IRD2, PIK3CB, CRIPT, CEP112, NPM2, TMPRSS5, ARHGAP39,
RFC5, ABI2, CCHCR1, SYNGAP1, POLR3F, SPAST, MPP2, CFAP47, EYA4, MAPK14, IGFBPL1, PLA2G4E, PLEKHG2, MKNK2, CTCFL, CCDC8, USP9X, BHLHE23, BRIP1, FEV, LAMTOR2, KIF5C, TCFL5, COX7A2L, ENTPD6,
ZDBF2, NCOR2, PTCD3, RRAGC, USP28, BCL7C, MAP3K4, TTC5, LANCL2, PLIN4, NLGN2, DNAJC6, LIMA1, SMARCAD1, KDM5B, SET, USP32, TOR3A, KIF3B, UNC119B, PIGR, CFB, USP39, GLO1, E2F1,
GRIN3A, RAP1GAP, KRCC1, SP3, MAP2, SOX11, CORO6, GEMIN6, FZD8, NREP, NR0B1, SEC31B, SUPT16H, WSB2, ZNF821, KDM3A, GALR2, TMEM144, EGF, GAPVD1, DGKD, DPP8, JMJD1C, GGCX, RHOQ,
OXR1, IARS2, UPP1, DDAH2, UCHL1, IGSF9B, ACVR2B, RPAP1, NCKAP1, BLCAP, RPIA, EPB41, ATP2B1, SYMPK, SND1, RIMS1, CCDC85A, H3-3A, CDK5RAP3, HADH, ARMC9, PREP, MKI67, BLOC1S6, RANBP3,
FKBP15, GATAD2B, COL20A1, VCAN, THADA, AOC2, TNR, DCLRE1C, CHRM1, RFX3, GPR31, SGTB, PRELID2, FBXL14, MCCC2, HAS1, TBC1D16, FGFR2, AKAP19, SPATA1, GLI1, PARP11, NEDD4, CAMKK2, FER1L6,
MND1, YRDC, ITPRIPL1, INPP5F, ZNF146, ASPG, SENP5, MIGA1, ANKLE2, MAP1A, RALGPS2, IMMT, DNER, PFKFB2, CDS1, PPM1B, TPP2, CBL, CECR2, SPINT3, EIF2AK3, CDH3, SETD1A, KBTBD2, SDCBP2,
AKAP5, HMCN1, KCMF1, MARCHF8, CPSF4, RNF4, TBL1XR1, SNRNP200, DUSP11, WDR26, PITPNM2, SULF1, LLGL1, DBN1, CADM1, PTCH1, GALK2, TDG, SVIP, ARFIP2, TREML2, SFXN5, PCNX4, RGMB, POFUT3,
PLEKHG4, MIF, WDR82, SLC29A4, IL20RB, GNA13, NNAT, SLC30A2, PHF7, GLIS3, ATP7B, GABPB2, GIGYF1, ZNF236, LRPPRC, MECR, SLC12A5, CENPI, STX3, PDLIM4, PLCH1, ACTN2, IGF2R, DTX3, METTL4,
MARCHF9, DCP1A, KANK2, ABL2, PGAP6, ARMH4, RAB43, ABCG2, MAPK8IP1, VPS35L, FBXL19, ZNF518A, CLTC, CROCC, RALY, TMEM81, VPS26A, CXCL12, KCNJ14, HNRNPF, LDHA, DACT3, BDH1, TM9SF4, VPS26C,
MSH3, IGF2, GIPC3, FLYWCH2, PNN, ASAP3, TMEM132A, ACKR3, CACUL1, VCL, PROSER1, MTMR4, NOC2L, LPIN3, TESMIN, SEPTIN11, VANGL1, CHST8, AFDN, PPP1R21, NF2, GFOD1, TOPBP1, XPNPEP1, PKP2,
PLEKHG5, RHPN2, YTHDC2, YEATS4, LNPEP, DDX6, ZSWIM9, ATP2C1, RANBP17, BPNT2, TMEM183A, B3GNT7, ARL5B, NUP210, TEAD2, SNPH, COPG2, CEBPZ, NUDT3, LRFN4, RUFY2, TMEM239, SOX21, WASF3, NFKBIA,
CIRBP, SLAIN1, IGHMBP2, SLC39A8, ADCY10, PCK1, DICER1, NCAPD2, FAM167A, FSCN2, CDCA4, BPTF, ADAM19, ZNF292, DEPDC5, PUS7, SMAD7, MTFP1, MAEA, GIT2, ACY1, FBXO21, PIP5K1B, ITFG2, PREPL,
NOVA2, PFAS, MROH2A, SEPHS2, HEBP2, C2orf68, KLHL24, STK38, DTD1, NUP153, CCR5AS, TSC22D2, PPP1R9B, ACTR2, CALM2, WNT3, NFYB, ITPKA, SNX8, PLEKHF2, A3GALT2, FOXJ3, ZYG11A, KCND1, MSC,
UGDH, LTN1, FLYWCH1, TBCD, RANGRF, YEATS2, OXCT1, SLC40A1, BEND3, NUDCD3, VAPB, NSD1, PITPNM3, ANKS1A, GAD1, UBN2, POLR1A, TXLNA, ADNP2, ULK1, POLM, CSPP1, ABCC2, RPGR, TULP3,
MINDY2, TMF1, MATCAP1, HPS1, IDH2, KCTD5, LATS1, SLC16A12, HMGA1, LSM14B, MGAT5, EPGN, RC3H1, METTL25, OXSR1, SIPA1L1, YDJC, SOCS5, TNRC6C, PER3, TUBB3, PAIP2B, AGBL4, RAPGEF1, IFFO2,
HNMT, SFRP2, UBE2E2, MYCN, QKI, EIF5A2, GMPS, RRAGB, ZNF408, HEXA, FGF8, MNT, PPFIA3, PYGB, MED1, KIF5A, CDC42EP4, ZBTB14, ABCC1, TPM2, CKB, LDB1, VTI1A, PDXK, POLR3E,
LIMD1, UBE2K, MGARP, KLF9, TSPYL1, ELP2, ISYNA1, ZDHHC3, FCHSD2, NUP58, TOR1AIP2, PIM1, DPPA3, RYR1, ZBTB22, ARHGEF28, SLC16A1, MAP4K2, YKT6, ITIH5, CLCN1, MUC5B, SOX12, DHX57, STXBP4,
ZBTB2, SLCO5A1, PROM1, SPEG, CAMK2G, RBBP6, KIDINS220, OGFR, GPBP1L1, MEGF9, ST6GALNAC4, DCAF1, SAXO6, NAMPT, RNF208, INAFM1, EPS8, FKBP3, SYDE2, DNA2, SLC2A1, PRDM5, GPRC5B, SESN3, STK35,
MSL2, SERINC5, ELMOD3, MEX3A, RLF, SLC35E4, PYCR2, DNAH8, SLC60A1, MYO5A, GTF3C4, TBX3, CNN2, RDM1, CBS, TMEM151B, ADCY1, DCP1B, SMC1A, UAP1L1, SEPTIN9, CDK5RAP2, RBM33, C5AR2, FABP4,
CLIP3, THUMPD2, SAYSD1, CCBE1, OLA1, CAMKMT, HFM1, STARD7, ACO1, IL6ST, FBXO10, F2RL1, TMEM220, GJD3, MXD1, CARMIL3, STRN, RAVER2, MTHFD2L, CGN, CBX3, GMNN, IFNGR2, CHMP6, CCDC85B,
EXOC1, VWA8, GMEB1, RNF44, CPLANE1, MSH2, SHROOM2, HERC1, HIC2, C1QTNF3, USP25, SEMA6B, RNF34, CLGN, AKAP14, ZNF462, KAT14, GRIK3, TRO, PUM2, GPR87, CD276, PHACTR1, OSM, HDX,
SLC29A2, PNRC1, PITRM1, TMEM245, MORN2, ISG20L2, GOLGA4, RHBDL1, FEZ2, UNC13B, ZIC2, BCL10, IP6K1, TRRAP, MYH9, LBR, FHIP2A, DPYSL5, VDAC2, CDCA5, PPFIA4, ESRRB, ZFP36L2, FBXO44, B4GALT2,
ALKBH5, SLC8A2, CREBBP, PAXIP1, ELK4, SUCLG1, DVL2, KITLG, CCNJ, HPGDS, EIF2A, ARHGEF25, SFMBT1, TMEM74, SYNE3, TTC21B, MCCC1, DPYSL4, TIMM29, PAFAH1B3, ZZZ3, ARHGAP17, SHC2, HIP1R, USF2,
MIER1, ZNF664, WDR7, FRMD5, ATL2, BLTP2, FRMD4B, PANK4, PFKL, SLC9A8, HMGB3, FZD7, SRGAP3, DCTN4, CCAR2, BSN, GPATCH11, ACTG1, PAN2, INSIG1, CSNK2A1, EP400, UBP1, PKD1L3, USP36,
LIMK2, PIM2, TUB, FLNA, MEX3C, FBXW11, SEMA4C, STIM1, SNX5, SRGAP2, PHF3, KIAA1217, UBE2Q1, TLK1, CXXC4, OGA, LSM11
